Gene list: Metrifonate
Species: Homo sapiens
Database: Enrichr library LINCS L1000 Chem Pert Consensus Sigs
Set type: genes differentially expressed after treatment with a drug or compound
Resource: https://maayanlab.cloud/sigcom-lincs/#/Download

Up-regulated or higher (245):
ABCA8, ADAM28, AHNAK2, AKR1B10, AKR1C1, AKR1C2, AKR1C3, ALDH1A1, ALG8, AMPD3, AOC1, AQP5, ARG1, ARPC1A, ATG4A, ATP10B, ATP9A, BAG1, BAG2, BCL2A1, BTBD3, BTG3, C2CD2, CAPNS1, CCDC86,
CCL19, CCL20, CCNB1, CCNG1, CD36, CD69, CDC20, CDKN2A, CDKN2C, CEMIP, CHST2, CIAO3, CKAP2, CKB, CKS2, CLGN, CLIC2, CLINT1, CLNS1A, CLTB, COG7, COL15A1, COL4A5, CPD, CREB3L1,
CTSH, CXCL10, CXCL13, CXCL8, CYCS, DCBLD2, DCPS, DDX24, DKC1, DKK1, DNM1L, DNTTIP2, DST, DUOX2, DUSP2, ELL2, ELOVL1, ENPP2, ENSA, EPHB2, EPHB6, ETNK1, EYA2, F3, FABP5,
FAF1, FAR2, FASTKD5, FBN2, FCGBP, FOXA2, FTSJ1, GALNT3, GAP43, GATM, GCLC, GDE1, GMDS, GNAS, GOLGA7, GOLT1B, GPX2, GRAMD2B, GSN, GSPT1, HACD1, HIGD1A, HPGD, HSPA14, HSPA2,
HTR3A, ID1, IDE, IDH3A, IFI27, IFRD2, IL6, ISL1, ITGA6, JADE2, JCHAIN, KCNN4, KLK11, KRT81, LAGE3, LCN2, LEFTY1, LGALS3BP, LGR5, LIMS1, LMO2, LRRC59, LTF, LYZ, MAMLD1,
MAP1B, MAP2K6, MAPRE1, MARCKSL1, MED21, MMP1, MOXD1, MS4A6A, MSX1, MX2, NCK1, NFKBIE, NME4, NMI, NQO1, NSG1, NUP85, ODAM, OLFM4, P4HTM, PAK1, PCOLCE2, PCP4, PEA15, PGK1,
PI3, PLAT, PLBD1, PLP1, PLSCR1, PLXNA1, POLE2, POSTN, PRNP, PRPF4, PRR16, PRTN3, PSMB3, PSMD10, PTBP3, PTGDS, PTX3, RAB40B, RAB5IF, RAD23B, RANBP9, RCAN2, RCN2, RGS1, RGS4,
RIOX2, RNASET2, ROBO1, RPIA, RPL10, RPN2, RPP40, S100A2, S100A7, S100A9, S100B, SCG2, SEL1L3, SELENBP1, SELENOP, SELL, SERPINB4, SERPINF1, SERPINH1, SIX1, SLC12A2, SLC14A1, SLC15A2, SLC25A46, SLC2A1,
SLC44A4, SLC7A1, SMAGP, SMC1A, SMC2, SNRNP25, SPINK1, SPRY2, SPRY4, SRC, SRPX2, SRSF1, STK17A, STK38L, STUB1, STX12, STX18, STXBP6, SYNJ2, TAP1, TARBP1, TCN1, TENT5A, TJP2, TMC5,
TMEM185B, TMEM230, TMPRSS4, TPM4, TPX2, TRIM22, TRIP13, TSPAN6, TSPAN8, TWSG1, UBAC1, UBE2A, UBE2E3, UCHL1, VAMP7, WFDC2, YRDC, ZC3HAV1, ZDHHC6, ZNF331

Down-regulated or lower (245):
ACTA1, ACTC1, ADCY9, ADGRE5, ADGRF5, ADIRF, AGRN, AHNAK, ALCAM, ALOX15B, ALOX5, AMOTL2, AOX1, APBB2, AQP3, ARG2, ARHGAP29, ARHGDIB, ARHGEF7, ARNT2, ARRB2, ASPN, ATF3, ATF4, ATP8B1,
ATXN7L3B, BACH2, BCAM, BCHE, BGN, BRD4, BST2, BTG1, CADM1, CBR4, CBS, CCL4, CCN1, CCN2, CCNB1IP1, CCNG2, CD40, CD9, CHAC1, CHST15, CITED2, CLDN1, CLDN7, CPB1, CPS1,
CRIM1, CRK, CRYBG1, CRYM, CXCL1, CXCR4, CYB5A, CYP1A1, CYP1B1, CYP2A6, DAPK1, DCLK1, DDX3Y, DGCR2, DOCK4, DPYSL2, E2F2, EAPP, ECHDC3, EEF1A2, EEF1D, EFNA1, EHD2, EIF1AY, EIF5A,
ENO3, ENPEP, ERBB4, ESR1, FABP4, FBP1, FBXW12, FGF13, FN1, FST, FUT1, FXR1, FXYD2, FXYD5, FXYD6, GNG11, GRB14, GRB7, GRINA, GRN, HAUS2, HDHD5, HIP1R, HOMER3, HOXC10,
HOXC6, IARS2, IGF2BP3, IGFBP2, IGFBP4, IGSF3, INHBE, INPP4B, IRS1, ITGA3, ITGA5, KCNJ16, KCNS3, KDM5D, KHK, KLHL41, KMO, KRT15, KRT19, KRT23, KRT8, LEF1, LGALS1, LHFPL6, LSP1,
LUM, LY6E, MAOA, MB, MEST, MGLL, MID1IP1, MN1, MNT, MRPS16, MRPS2, MT1M, MYB, MYH9, MYL1, NANOG, NFATC3, NID2, NKG7, NOTCH2, NOTCH2NLA, NOVA1, NPY1R, NRN1, NRP1,
NTRK2, NUDT9, PAPSS2, PARP2, PCK2, PCLO, PCSK5, PDE2A, PDE4A, PDZK1, PECR, PEG3, PELI1, PHLDA1, PID1, PIP, PLA2G4A, PLEKHM1, PLXNB2, PNMA2, PON3, PPP1R1A, PPP1R3C, PRKAR2B, PRKCSH,
PROCR, PROM1, PRR11, PSPH, PTP4A3, PTPN13, PTPRE, PXDN, RAPGEF5, RBKS, RBM34, RBM47, RGCC, RMND1, RND3, RNF167, RRAS2, RTN2, S100A10, SCGB1D2, SCGB2A2, SCUBE2, SDC1, SDC2, SDC4,
SEMA6A, SERPING1, SFXN3, SH2B2, SHMT2, SLC1A1, SLC27A3, SLC3A1, SLC43A3, SLC7A7, SLCO4C1, SNX10, SORBS2, SOX13, SPP1, ST6GALNAC5, STC2, TACSTD2, TBC1D9, TCL1A, TFAP2C, TFPI2, TGFB1, THBS1, TMSB15A,
TNFRSF11B, TNNC2, TNNI2, TNNT1, TRIB3, TSPAN12, TSPAN4, TSPYL5, UGT2A3, UGT2B28, UPP1, VNN1, WASHC4, WBP1L, WSB1, XPNPEP1, ZFP36L1, ZHX2, ZNF160, ZNF721
